Organism: Homo sapiens
Source: Harmonizome dataset Tahoe Therapeutics Tahoe 100M Perturbation Atlas
Set type: drug perturbation
Association: gene-drug perturbation associations by differential expression of gene following drug perturbation
Measurement: gene expression by RNA-seq

Increased expression (100):
- LAMB3 (laminin subunit beta 3)
- PDE4D (phosphodiesterase 4D)
- SAMD4A (sterile alpha motif domain containing 4A)
- ITGA2 (integrin subunit alpha 2)
- BACE2 (beta-secretase 2)
- ATP2C2 (ATPase secretory pathway Ca2+ transporting 2)
- LAMC2 (laminin subunit gamma 2)
- LAMA4 (laminin subunit alpha 4)
- SERPINE1 (serpin family E member 1)
- GRB10 (growth factor receptor bound protein 10)
- MMAB (metabolism of cobalamin associated B)
- INPP4B (inositol polyphosphate-4-phosphatase type II B)
- DOCK5 (dedicator of cytokinesis 5)
- ANTXR2 (ANTXR cell adhesion molecule 2)
- ERO1A (endoplasmic reticulum oxidoreductase 1 alpha)
- CEMIP (cell migration inducing hyaluronidase 1)
- SVIL (supervillin)
- PITPNC1 (phosphatidylinositol transfer protein cytoplasmic 1)
- STC1 (stanniocalcin 1)
- EXT1 (exostosin glycosyltransferase 1)
- NFAT5 (nuclear factor of activated T cells 5)
- AFDN (afadin, adherens junction formation factor)
- FTH1 (ferritin heavy chain 1)
- RBM39 (RNA binding motif protein 39)
- DSCAM (DS cell adhesion molecule)
- HELZ (helicase with zinc finger)
- GBE1 (1,4-alpha-glucan branching enzyme 1)
- XPO1 (exportin 1)
- SHB (SH2 domain containing adaptor protein B)
- KDM7A (lysine demethylase 7A)
- HSP90AA1 (heat shock protein 90 alpha family class A member 1)
- MUC16 (mucin 16, cell surface associated)
- RAB7A (RAB7A, member RAS oncogene family)
- LMO7 (LIM domain 7)
- PHLDB2 (pleckstrin homology like domain family B member 2)
- RPS12 (ribosomal protein S12)
- NIBAN2 (niban apoptosis regulator 2)
- ITGB1 (integrin subunit beta 1)
- TAS2R14 (taste 2 receptor member 14)
- MCL1 (MCL1 apoptosis regulator, BCL2 family member)
- RASA2 (RAS p21 protein activator 2)
- RICTOR (RPTOR independent companion of MTOR complex 2)
- GPRC5A (G protein-coupled receptor class C group 5 member A)
- PLOD2 (procollagen-lysine,2-oxoglutarate 5-dioxygenase 2)
- EGFR (epidermal growth factor receptor)
- SEMA3C (semaphorin 3C)
- KDM5B (lysine demethylase 5B)
- ANKRD11 (ankyrin repeat domain 11)
- JMJD1C (jumonji domain containing 1C)
- TBC1D22A (TBC1 domain family member 22A)
- SON (SON DNA and RNA binding protein)
- SFPQ (splicing factor proline and glutamine rich)
- SPOCK1 (SPARC (osteonectin), cwcv and kazal like domains proteoglycan 1)
- ATOSA (atos homolog A)
- BAIAP2L1 (BAR/IMD domain containing adaptor protein 2 like 1)
- PDPK1 (3-phosphoinositide dependent protein kinase 1)
- SKIL (SKI like proto-oncogene)
- IRS2 (insulin receptor substrate 2)
- MAP3K5 (mitogen-activated protein kinase kinase kinase 5)
- ARID3B (AT-rich interaction domain 3B)
- PDE10A (phosphodiesterase 10A)
- SUMF1 (sulfatase modifying factor 1)
- RBM47 (RNA binding motif protein 47)
- PTPN12 (protein tyrosine phosphatase non-receptor type 12)
- PRKRIP1 (PRKR interacting protein 1)
- TANC2 (tetratricopeptide repeat, ankyrin repeat and coiled-coil containing 2)
- KLF6 (KLF transcription factor 6)
- GSK3B (glycogen synthase kinase 3 beta)
- MCTP1 (multiple C2 and transmembrane domain containing 1)
- MED15 (mediator complex subunit 15)
- GIGYF2 (GRB10 interacting GYF protein 2)
- CEACAM5 (CEA cell adhesion molecule 5)
- FNIP1 (folliculin interacting protein 1)
- FRMD4A (FERM domain containing 4A)
- FER (FER tyrosine kinase)
- FAM13A (family with sequence similarity 13 member A)
- ABHD17C (abhydrolase domain containing 17C, depalmitoylase)
- ARHGAP32 (Rho GTPase activating protein 32)
- PRKN (parkin RBR E3 ubiquitin protein ligase)
- SMYD3 (SET and MYND domain containing 3)
- DGKD (diacylglycerol kinase delta)
- AFF4 (ALF transcription elongation factor 4)
- SPIDR (scaffold protein involved in DNA repair)
- ROBO2 (roundabout guidance receptor 2)
- USP34 (ubiquitin specific peptidase 34)
- DOCK1 (dedicator of cytokinesis 1)
- FMNL2 (formin like 2)
- TULP4 (TUB like protein 4)
- HIVEP2 (HIVEP zinc finger 2)
- DYNC2I1 (dynein 2 intermediate chain 1)
- NKD1 (NKD inhibitor of Wnt signaling pathway 1)
- ANKRD17 (ankyrin repeat domain 17)
- CUX1 (cut like homeobox 1)
- NSMCE2 (NSE2 SUMO ligase component of SMC5/6 complex)
- CCNY (cyclin Y)
- PHIP (PHIP subunit of CUL4-Ring ligase complex)
- AHNAK2 (AHNAK nucleoprotein 2)
- P4HA1 (prolyl 4-hydroxylase subunit alpha 1)
- PTPRM (protein tyrosine phosphatase receptor type M)
- ETNK1 (ethanolamine kinase 1)

Decreased expression (100):
- VIM (vimentin)
- PTMA (prothymosin alpha)
- ELF3 (E74 like ETS transcription factor 3)
- B2M (beta-2-microglobulin)
- PGK1 (phosphoglycerate kinase 1)
- GAPDH (glyceraldehyde-3-phosphate dehydrogenase)
- RPS8 (ribosomal protein S8)
- IER3 (immediate early response 3)
- UBC (ubiquitin C)
- RPL19 (ribosomal protein L19)
- TMSB10 (thymosin beta 10)
- PSD3 (pleckstrin and Sec7 domain containing 3)
- TPT1 (tumor protein, translationally-controlled 1)
- CD55 (CD55 molecule (Cromer blood group))
- CANX (calnexin)
- DNAJC5 (DnaJ heat shock protein family (Hsp40) member C5)
- RPL26 (ribosomal protein L26)
- LDHA (lactate dehydrogenase A)
- IGF2 (insulin like growth factor 2)
- ENO1 (enolase 1)
- PARP14 (poly(ADP-ribose) polymerase family member 14)
- FTL (ferritin light chain)
- SERPINE2 (serpin family E member 2)
- ANKHD1 (ankyrin repeat and KH domain containing 1)
- CTNNA1 (catenin alpha 1)
- MSI2 (musashi RNA binding protein 2)
- RPLP1 (ribosomal protein lateral stalk subunit P1)
- GULP1 (GULP PTB domain containing engulfment adaptor 1)
- HLA-B (major histocompatibility complex, class I, B)
- KMT2E (lysine methyltransferase 2E (inactive))
- BPTF (bromodomain PHD finger transcription factor)
- HMGB1 (high mobility group box 1)
- IFIT3 (interferon induced protein with tetratricopeptide repeats 3)
- TNRC6B (trinucleotide repeat containing adaptor 6B)
- WSB1 (WD repeat and SOCS box containing 1)
- TAX1BP1 (Tax1 binding protein 1)
- HNRNPU (heterogeneous nuclear ribonucleoprotein U)
- MT2A (metallothionein 2A)
- SCD (stearoyl-CoA desaturase)
- CALR (calreticulin)
- CDK6 (cyclin dependent kinase 6)
- MAST4 (microtubule associated serine/threonine kinase family member 4)
- ARB2A (ARB2 cotranscriptional regulator A)
- TNIP1 (TNFAIP3 interacting protein 1)
- SEMA3A (semaphorin 3A)
- RPS11 (ribosomal protein S11)
- SQSTM1 (sequestosome 1)
- KPNB1 (karyopherin subunit beta 1)
- ETS2 (ETS proto-oncogene 2, transcription factor)
- NUCKS1 (nuclear casein kinase and cyclin dependent kinase substrate 1)
- NAP1L1 (nucleosome assembly protein 1 like 1)
- RPLP2 (ribosomal protein lateral stalk subunit P2)
- CEACAM6 (CEA cell adhesion molecule 6)
- MAP4K4 (mitogen-activated protein kinase kinase kinase kinase 4)
- STX8 (syntaxin 8)
- HNRNPH1 (heterogeneous nuclear ribonucleoprotein H1)
- SF3B1 (splicing factor 3b subunit 1)
- RPS25 (ribosomal protein S25)
- FAT1 (FAT atypical cadherin 1)
- STAT1 (signal transducer and activator of transcription 1)
- TAOK1 (TAO kinase 1)
- HNRNPA2B1 (heterogeneous nuclear ribonucleoprotein A2/B1)
- FAM107B (family with sequence similarity 107 member B)
- PKP4 (plakophilin 4)
- RSAD2 (radical S-adenosyl methionine domain containing 2)
- ASPH (aspartate beta-hydroxylase)
- RBM25 (RNA binding motif protein 25)
- UPF3B (UPF3B regulator of nonsense mediated mRNA decay)
- MED13L (mediator complex subunit 13L)
- DCBLD2 (discoidin, CUB and LCCL domain containing 2)
- PERP (p53 apoptosis effector related to PMP22)
- AUTS2 (activator of transcription and developmental regulator AUTS2)
- IFI6 (interferon alpha inducible protein 6)
- ISG15 (ISG15 ubiquitin like modifier)
- HSP90B1 (heat shock protein 90 beta family member 1)
- SFTPA2 (surfactant protein A2)
- IMMP2L (inner mitochondrial membrane peptidase subunit 2)
- WASF2 (WASP family member 2)
- CTBP2 (C-terminal binding protein 2)
- KTN1 (kinectin 1)
- MUC13 (mucin 13, cell surface associated)
- RPL38 (ribosomal protein L38)
- SNTB1 (syntrophin beta 1)
- H3-3B (H3.3 histone B)
- PLEKHA5 (pleckstrin homology domain containing A5)
- SYT1 (synaptotagmin 1)
- FHL2 (four and a half LIM domains 2)
- BDP1 (BDP1 general transcription factor IIIB subunit)
- CD2AP (CD2 associated protein)
- ANGPTL4 (angiopoietin like 4)
- AKR1C1 (aldo-keto reductase family 1 member C1)
- RPL37A (ribosomal protein L37a)
- EIF2S3 (eukaryotic translation initiation factor 2 subunit gamma)
- CDK13 (cyclin dependent kinase 13)
- RPS27 (ribosomal protein S27)
- RPL11 (ribosomal protein L11)
- TPX2 (TPX2 microtubule nucleation factor)
- UBE2D2 (ubiquitin conjugating enzyme E2 D2)
- ATP8B1 (ATPase phospholipid transporting 8B1)
- GPBP1 (GC-rich promoter binding protein 1)

Gene set: Rapamycin_NCI-H2122
Rapamycin perturbation in NCI-H2122 cell line (Tahoe Therapeutics)
